BRD-A22783572_Vinblastine sulfate_HA1E_6.0_h_10.0_um
Homo sapiens, Harmonizome dataset LINCS L1000 CMAP Signatures of Differentially Expressed Genes for Small Molecules

Set type: small molecule perturbation
Association: gene-small molecule associations by differential expression of gene following small molecule perturbation
Measurement: gene expression by L1000 assay

Increased expression (100):
1060P11.3 ADAMDEC1 ALDH2 ARHGAP29 ARMCX1 BIK BIRC3 BLNK CA2 CAPG CCL20 CCL4 CCL5 CD200 CD24 CDC42EP3 CDKN1A CFLAR CHIC2 CHST15 CKB CLDN3 CLDN4 CTSS CXCL10
CXCL11 CXCL13 CXCL9 CYBB DOCK4 DSE DUSP6 EDN1 EPCAM ETS1 FABP6 FCER1G FOSL1 GAL GALNT3 GBP1 GPNMB HBEGF HDAC9 HERPUD1 HLA-DQA1 HLA-DQB1 ICAM1 IDO1 IGHM
IGKC IGKV4-1 IGL IL1B IRF8 JAG1 JCHAIN KCNK3 LGALS2 LTB MFAP5 MS4A1 MS4A3 NCF1C NCF2 NELL2 NT5E NUPR1 PDZK1IP1 PHLDA2 PLA2G7 PLAU PLAUR PMAIP1 PRSS8
PRUNE2 PTPRK REG1A RTN1 S100A1 SH3BGRL SLC31A2 SLC3A1 SORBS2 SOX9 STC2 TCL1A TMEM158 TNFAIP3 TPSAB1 TPSB2 TRD TRDV3 TRIB3 TRIM2 TUBB2A VEGFA VNN1 VTCN1 XIST

Decreased expression (37):
ABHD2 ACD ADH5 B3GNT1 CDH2 CEACAM5 CPS1 ELOVL2 ERGIC3 GAS1 HMOX1 HOXA10 HOXA5 HSPA8 IARS2 ID2 IGF1 IRS1 KPNB1 MATN2 MBNL2 MBOAT7 MGP MTUS1 NAE1
NEAT1 NQO1 RAMP1 RPL37A RPL38 RPS11 SLC1A1 SORD SOX4 TFPI WFS1 ZW10
